Organism: Homo sapiens
Source: Harmonizome dataset Tahoe Therapeutics Tahoe 100M Perturbation Atlas
Set type: drug perturbation
Association: gene-drug perturbation associations by differential expression of gene following drug perturbation
Measurement: gene expression by RNA-seq

Increased expression (100):
- ERO1A (endoplasmic reticulum oxidoreductase 1 alpha)
- IGF2 (insulin like growth factor 2)
- IGFBP3 (insulin like growth factor binding protein 3)
- FTH1 (ferritin heavy chain 1)
- RPL35A (ribosomal protein L35a)
- NDRG1 (N-myc downstream regulated 1)
- PYGL (glycogen phosphorylase L)
- RPL13A (ribosomal protein L13a)
- HLA-A (major histocompatibility complex, class I, A)
- EGFR (epidermal growth factor receptor)
- UGCG (UDP-glucose ceramide glucosyltransferase)
- PRR16 (proline rich 16)
- SHANK2 (SH3 and multiple ankyrin repeat domains 2)
- DDIT4 (DNA damage inducible transcript 4)
- CYTH1 (cytohesin 1)
- PPP1R15A (protein phosphatase 1 regulatory subunit 15A)
- CABIN1 (calcineurin binding protein 1)
- SERPINE2 (serpin family E member 2)
- ZC3HAV1 (zinc finger CCCH-type containing, antiviral 1)
- STC2 (stanniocalcin 2)
- EGR1 (early growth response 1)
- RBPJ (recombination signal binding protein for immunoglobulin kappa J region)
- MAP3K5 (mitogen-activated protein kinase kinase kinase 5)
- BHLHE40 (basic helix-loop-helix family member e40)
- KAT6B (lysine acetyltransferase 6B)
- CNOT1 (CCR4-NOT transcription complex subunit 1)
- IGFBP4 (insulin like growth factor binding protein 4)
- LGALS1 (galectin 1)
- GPRC5A (G protein-coupled receptor class C group 5 member A)
- HLA-B (major histocompatibility complex, class I, B)
- FMNL2 (formin like 2)
- ADM (adrenomedullin)
- SLC39A14 (solute carrier family 39 member 14)
- CAMK1D (calcium/calmodulin dependent protein kinase ID)
- SYNE2 (spectrin repeat containing nuclear envelope protein 2)
- MTHFD1L (methylenetetrahydrofolate dehydrogenase (NADP+ dependent) 1 like)
- CCL5 (C-C motif chemokine ligand 5)
- RAD51B (RAD51 paralog B)
- RSRC2 (arginine and serine rich coiled-coil 2)
- VEGFA (vascular endothelial growth factor A)
- RABGEF1 (RAB guanine nucleotide exchange factor 1)
- UBASH3B (ubiquitin associated and SH3 domain containing B)
- SMOC1 (SPARC related modular calcium binding 1)
- CHST11 (carbohydrate sulfotransferase 11)
- RBM25 (RNA binding motif protein 25)
- CCNL1 (cyclin L1)
- GOLGA4 (golgin A4)
- WAC (WW domain containing adaptor with coiled-coil)
- TRIO (trio Rho guanine nucleotide exchange factor)
- HMGA1 (high mobility group AT-hook 1)
- PNN (pinin, desmosome associated protein)
- ITGB5 (integrin subunit beta 5)
- CITED2 (Cbp/p300 interacting transactivator with ED-rich tail 2)
- RPS27 (ribosomal protein S27)
- P4HB (prolyl 4-hydroxylase subunit beta)
- EIF3E (eukaryotic translation initiation factor 3 subunit E)
- SRGAP1 (SLIT-ROBO Rho GTPase activating protein 1)
- KIRREL1 (kirre like nephrin family adhesion molecule 1)
- RPS2 (ribosomal protein S2)
- PRKCA (protein kinase C alpha)
- ANKRD11 (ankyrin repeat domain 11)
- MYO1B (myosin IB)
- RAP1GAP2 (RAP1 GTPase activating protein 2)
- SPIRE1 (spire type actin nucleation factor 1)
- ELOVL5 (ELOVL fatty acid elongase 5)
- MED15 (mediator complex subunit 15)
- UBA6 (ubiquitin like modifier activating enzyme 6)
- HM13 (histocompatibility minor 13)
- DHX15 (DEAH-box helicase 15)
- BMPR1B (bone morphogenetic protein receptor type 1B)
- KCNMA1 (potassium calcium-activated channel subfamily M alpha 1)
- DOCK4 (dedicator of cytokinesis 4)
- HERC4 (HECT and RLD domain containing E3 ubiquitin protein ligase 4)
- ANGPTL4 (angiopoietin like 4)
- TANC2 (tetratricopeptide repeat, ankyrin repeat and coiled-coil containing 2)
- PPDPF (pancreatic progenitor cell differentiation and proliferation factor)
- NR2C1 (nuclear receptor subfamily 2 group C member 1)
- BAIAP2L1 (BAR/IMD domain containing adaptor protein 2 like 1)
- FLNB (filamin B)
- SREBF2 (sterol regulatory element binding transcription factor 2)
- USP37 (ubiquitin specific peptidase 37)
- KMT2C (lysine methyltransferase 2C)
- SRRM1 (serine and arginine repetitive matrix 1)
- TNS3 (tensin 3)
- RPRD1B (regulation of nuclear pre-mRNA domain containing 1B)
- TGFBI (transforming growth factor beta induced)
- MAP4K4 (mitogen-activated protein kinase kinase kinase kinase 4)
- CXCL1 (C-X-C motif chemokine ligand 1)
- PMM2 (phosphomannomutase 2)
- ENO2 (enolase 2)
- TERF2IP (TERF2 interacting protein)
- ANKRD33B (ankyrin repeat domain 33B)
- BZW2 (basic leucine zipper and W2 domains 2)
- CASC3 (CASC3 exon junction complex subunit)
- USP36 (ubiquitin specific peptidase 36)
- RAB8B (RAB8B, member RAS oncogene family)
- HMGA2 (high mobility group AT-hook 2)
- ZFP36 (ZFP36 zinc finger CCCH-type)
- LOXL2 (lysyl oxidase like 2)
- PCBP2 (poly(rC) binding protein 2)

Decreased expression (100):
- GRAMD1B (GRAM domain containing 1B)
- GAPDH (glyceraldehyde-3-phosphate dehydrogenase)
- PM20D1 (peptidase M20 domain containing 1)
- PDE4D (phosphodiesterase 4D)
- TM4SF1 (transmembrane 4 L six family member 1)
- VIM (vimentin)
- HSP90AB1 (heat shock protein 90 alpha family class B member 1)
- RPS27A (ribosomal protein S27a)
- TXNRD1 (thioredoxin reductase 1)
- UBC (ubiquitin C)
- RPL23 (ribosomal protein L23)
- MT2A (metallothionein 2A)
- FTL (ferritin light chain)
- TMSB10 (thymosin beta 10)
- FGB (fibrinogen beta chain)
- HSP90AA1 (heat shock protein 90 alpha family class A member 1)
- PABPC1 (poly(A) binding protein cytoplasmic 1)
- NPM1 (nucleophosmin 1)
- AHNAK (AHNAK nucleoprotein)
- PTMA (prothymosin alpha)
- ENO1 (enolase 1)
- ASPH (aspartate beta-hydroxylase)
- TFPI2 (tissue factor pathway inhibitor 2)
- ITGB1 (integrin subunit beta 1)
- AP2B1 (adaptor related protein complex 2 subunit beta 1)
- TOP2A (DNA topoisomerase II alpha)
- PLOD2 (procollagen-lysine,2-oxoglutarate 5-dioxygenase 2)
- AKAP12 (A-kinase anchoring protein 12)
- CALM2 (calmodulin 2)
- RPL19 (ribosomal protein L19)
- PRKDC (protein kinase, DNA-activated, catalytic subunit)
- LANCL1 (LanC like glutathione S-transferase 1)
- SEMA3C (semaphorin 3C)
- RTN4 (reticulon 4)
- ACTG1 (actin gamma 1)
- S100A6 (S100 calcium binding protein A6)
- ROBO2 (roundabout guidance receptor 2)
- XRCC5 (X-ray repair cross complementing 5)
- ARL6IP1 (ARL6 interacting reticulophagy regulator 1)
- PKM (pyruvate kinase M1/2)
- FAM107B (family with sequence similarity 107 member B)
- POTEF (POTE ankyrin domain family member F)
- PDIA6 (protein disulfide isomerase family A member 6)
- HNRNPA2B1 (heterogeneous nuclear ribonucleoprotein A2/B1)
- CCT5 (chaperonin containing TCP1 subunit 5)
- SFPQ (splicing factor proline and glutamine rich)
- CFLAR (CASP8 and FADD like apoptosis regulator)
- BIRC3 (baculoviral IAP repeat containing 3)
- RPL4 (ribosomal protein L4)
- SLC38A2 (solute carrier family 38 member 2)
- WWOX (WW domain containing oxidoreductase)
- IER3 (immediate early response 3)
- TNPO1 (transportin 1)
- ACTR2 (actin related protein 2)
- HSP90B1 (heat shock protein 90 beta family member 1)
- BICC1 (BicC family RNA binding protein 1)
- NTN4 (netrin 4)
- MAP3K20 (mitogen-activated protein kinase kinase kinase 20)
- TFPI (tissue factor pathway inhibitor)
- YWHAZ (tyrosine 3-monooxygenase/tryptophan 5-monooxygenase activation protein zeta)
- YBX1 (Y-box binding protein 1)
- SRP14 (signal recognition particle 14)
- CALU (calumenin)
- EIF4A1 (eukaryotic translation initiation factor 4A1)
- DNAJC5 (DnaJ heat shock protein family (Hsp40) member C5)
- MKI67 (marker of proliferation Ki-67)
- KIF5B (kinesin family member 5B)
- AREG (amphiregulin)
- DST (dystonin)
- NAP1L1 (nucleosome assembly protein 1 like 1)
- LRPPRC (leucine rich pentatricopeptide repeat containing)
- TPM3 (tropomyosin 3)
- RHOA (ras homolog family member A)
- RPS25 (ribosomal protein S25)
- RPL15 (ribosomal protein L15)
- COXFA4L3 (cytochrome c oxidase associated subunit FA4L3)
- DYNC1H1 (dynein cytoplasmic 1 heavy chain 1)
- CRIM1 (cysteine rich transmembrane BMP regulator 1)
- TUBA1B (tubulin alpha 1b)
- AHR (aryl hydrocarbon receptor)
- JMJD1C (jumonji domain containing 1C)
- CCT8 (chaperonin containing TCP1 subunit 8)
- NUSAP1 (nucleolar and spindle associated protein 1)
- NFE2L2 (NFE2 like bZIP transcription factor 2)
- PTGES3 (prostaglandin E synthase 3)
- MACF1 (microtubule actin crosslinking factor 1)
- NUCKS1 (nuclear casein kinase and cyclin dependent kinase substrate 1)
- MYL6 (myosin light chain 6)
- SERBP1 (SERPINE1 mRNA binding protein 1)
- PDIA4 (protein disulfide isomerase family A member 4)
- CCT4 (chaperonin containing TCP1 subunit 4)
- EEF2 (eukaryotic translation elongation factor 2)
- NIPBL (NIPBL cohesin loading factor)
- SRGN (serglycin)
- DLGAP5 (DLG associated protein 5)
- IGF2BP3 (insulin like growth factor 2 mRNA binding protein 3)
- HSPA5 (heat shock protein family A (Hsp70) member 5)
- NNMT (nicotinamide N-methyltransferase)
- NEGR1 (neuronal growth regulator 1)
- FGG (fibrinogen gamma chain)

Gene list: Doxorubicin (hydrochloride)_NCI-H2030
Doxorubicin (hydrochloride) perturbation in NCI-H2030 cell line (Tahoe Therapeutics)
